Gene set: rimexolone-2955
Species: Homo sapiens
Database: Harmonizome dataset CMAP Signatures of Differentially Expressed Genes for Small Molecules
Set type: small molecule perturbation
Association: gene-small molecule associations by differential expression of gene following small molecule perturbation
Measurement: gene expression by microarray

Increased expression (96):
ABCA3 ADGRG2 ADISSP ADORA3 AGAP2 AGPAT3 ALDH1L1 APOE AREG ATP11A BIN1 CACNB1 CAMSAP1 CCDC106 CCL20 CD80 CDS1 CHRNA10 COL4A2 COL6A1 COLQ DCAF15 DLG3 DRC11 DUSP1
DZIP3 EDDM3A EFNA3 EFNA5 ESR1 EXD3 FASTK FCMR FGR FKBP5 FLRT2 FMO5 FPR1 GNB1L GPR21 H3C8 HLA-DPA1 HNF1A HOMER3 ICOSLG IDUA IL1R2 IL24 IL6ST INHBA
INPP4A JAG1 KYNU LOC729164 LRRC40 MAP3K1 MLLT10 MTA1 PDLIM2 PER1 PICK1 PIN1P1 PLCL1 PPT2 PRR7 PYGB RNF39 SAG SDC2 SH3TC1 SIRPA SLC11A1 SLC13A3 SLC23A2 SLC2A1
SLC30A5 SLC67A1-AS SMAD3 SPTB ST8SIA5 TAGLN3 TAPT1 TBX6 THBS1 TINF2 TMC7 TMOD1 TRIM29 TSC22D3 TUBA3C VEGFB VIPR2 WAS YTHDC2 ZBTB16 ZBTB33

Decreased expression (99):
- PCNX4 (pecanex 4)
- MAP4K3 (mitogen-activated protein kinase kinase kinase kinase 3)
- MKNK2 (MAPK interacting serine/threonine kinase 2)
- MINDY3 (MINDY lysine 48 deubiquitinase 3)
- SND1-IT1 (SND1 intronic transcript 1)
- APBB3 (amyloid beta precursor protein binding family B member 3)
- MOAP1 (modulator of apoptosis 1)
- SERPINE2 (serpin family E member 2)
- ATF3 (activating transcription factor 3)
- ERCC6 (ERCC excision repair 6, chromatin remodeling factor)
- ADRB2 (adrenoceptor beta 2)
- AMIGO2 (adhesion molecule with Ig like domain 2)
- IFT56 (intraflagellar transport 56)
- CFAP44 (cilia and flagella associated protein 44)
- SLC2A5 (solute carrier family 2 member 5)
- ADM (adrenomedullin)
- ETV4 (ETS variant transcription factor 4)
- PFKFB3 (6-phosphofructo-2-kinase/fructose-2,6-biphosphatase 3)
- CYTIP (cytohesin 1 interacting protein)
- DHRS3 (dehydrogenase/reductase 3)
- CENPQ (centromere protein Q)
- GATB (glutamyl-tRNA amidotransferase subunit B)
- HOPX (HOP homeobox)
- SCRIB (scribble planar cell polarity protein)
- BCL2A1 (BCL2 related protein A1)
- PNOC (prepronociceptin)
- PHACTR1 (phosphatase and actin regulator 1)
- CXCL8 (C-X-C motif chemokine ligand 8)
- CA5BP1 (carbonic anhydrase 5B pseudogene 1)
- GPNMB (glycoprotein nmb)
- SPI1 (Spi-1 proto-oncogene)
- HSPA4L (heat shock protein family A (Hsp70) member 4 like)
- DUSP5 (dual specificity phosphatase 5)
- RGS2 (regulator of G protein signaling 2)
- RCBTB2 (RCC1 and BTB domain containing protein 2)
- ZNF468 (zinc finger protein 468)
- IL1B (interleukin 1 beta)
- EGR1 (early growth response 1)
- SP1 (Sp1 transcription factor)
- FAM53C (family with sequence similarity 53 member C)
- HCAR3 (hydroxycarboxylic acid receptor 3)
- FCGR2B (Fc gamma receptor IIb)
- BBS1 (Bardet-Biedl syndrome 1)
- ENO2 (enolase 2)
- TRAPPC6A (trafficking protein particle complex subunit 6A)
- MED9 (mediator complex subunit 9)
- H2BC10 (H2B clustered histone 10)
- KANSL1L (KAT8 regulatory NSL complex subunit 1 like)
- TNRC6B (trinucleotide repeat containing adaptor 6B)
- PTGS2 (prostaglandin-endoperoxide synthase 2)
- POLM (DNA polymerase mu)
- HILPDA (hypoxia inducible lipid droplet associated)
- P4HA1 (prolyl 4-hydroxylase subunit alpha 1)
- ZNF10 (zinc finger protein 10)
- CDKN1A (cyclin dependent kinase inhibitor 1A)
- KDM3A (lysine demethylase 3A)
- BNIP3 (BCL2 interacting protein 3)
- NEIL3 (nei like DNA glycosylase 3)
- NHERF1 (NHERF family PDZ scaffold protein 1)
- RBM47 (RNA binding motif protein 47)
- PIM1 (Pim-1 proto-oncogene, serine/threonine kinase)
- CLGN (calmegin)
- CLK1 (CDC like kinase 1)
- CD69 (CD69 molecule)
- DPY19L2P2 (DPY19L2 pseudogene 2)
- ITGA2 (integrin subunit alpha 2)
- PLOD2 (procollagen-lysine,2-oxoglutarate 5-dioxygenase 2)
- SPP1 (secreted phosphoprotein 1)
- TMEM45A (transmembrane protein 45A)
- SLC38A6 (solute carrier family 38 member 6)
- YEATS4 (YEATS domain containing 4)
- CX3CR1 (C-X3-C motif chemokine receptor 1)
- HIVEP1 (HIVEP zinc finger 1)
- NUP58 (nucleoporin 58)
- ZMYM1 (zinc finger MYM-type containing 1)
- HRAS (HRas proto-oncogene, GTPase)
- FBXO3 (F-box protein 3)
- SLFN12 (schlafen family member 12)
- JUN (Jun proto-oncogene, AP-1 transcription factor subunit)
- THBS4 (thrombospondin 4)
- FAM8A1 (family with sequence similarity 8 member A1)
- ZNF37BP (zinc finger protein 37B, pseudogene)
- ZNF611 (zinc finger protein 611)
- ZBTB10 (zinc finger and BTB domain containing 10)
- NDRG1 (N-myc downstream regulated 1)
- CCL2 (C-C motif chemokine ligand 2)
- RGS13 (regulator of G protein signaling 13)
- ASTE1 (asteroid structure-specific endonuclease 1)
- TRHDE (thyrotropin releasing hormone degrading enzyme)
- LY75 (lymphocyte antigen 75)
- KLF10 (KLF transcription factor 10)
- CSAD (cysteine sulfinic acid decarboxylase)
- RAB23 (RAB23, member RAS oncogene family)
- NOL6 (nucleolar protein 6)
- IMPACT (impact RWD domain protein)
- DNMBP (dynamin binding protein)
- SLC6A8 (solute carrier family 6 member 8)
- MCM9 (minichromosome maintenance 9 homologous recombination repair factor)
- CDKN2D (cyclin dependent kinase inhibitor 2D)
